CPC004 HCC515 6H-sb 218078-10.0
Homo sapiens, Enrichr library LINCS L1000 Chem Pert

Set type: genes differentially expressed after treatment with a drug or compound
Resource: https://clue.io/

Up-regulated or higher (57):
YRDC, NR0B1, BMAL1, PMPCA, LOX, EDA, RASGRF1, LILRB3, ST3GAL6, PTPRK, MROH9, JMJD7, MIF, PMP22, NR2F6, ATOSB, ABCA6, FRMPD1, HNRNPDL, TBC1D1, ZNF10, APEH, NOL3, GAPDH, PLD1,
PNLIPRP2, CCND2, APMAP, TMEM230, ABCA5, DLEC1, RTN3, CEP135, ENPP1, AQP1, ATP2A3, IRF5, NPBWR2, NR0B2, CDC14B, CLIP1, APLNR, BRD3OS, UTP14A, RARB, SHTN1, PLCE1, H2BC4, SULT1E1, TMED10,
HLA-DRA, ARHGAP28, KLHL35, BAHCC1, GUCY1B1, TMC5, ITGB3

Down-regulated or lower (59):
- GOLGA2 (golgin A2)
- ADAM11 (ADAM metallopeptidase domain 11)
- EDNRA (endothelin receptor type A)
- ABCC6 (ATP binding cassette subfamily C member 6)
- PGRMC1 (progesterone receptor membrane component 1)
- CGREF1 (cell growth regulator with EF-hand domain 1)
- H1-1 (H1.1 linker histone, cluster member)
- NOX5 (NADPH oxidase 5)
- CDC42 (cell division cycle 42)
- ADAMTS7 (ADAM metallopeptidase with thrombospondin type 1 motif 7)
- ATP5F1D (ATP synthase F1 subunit delta)
- KRT10 (keratin 10)
- DENR (density regulated re-initiation and release factor)
- NOX4 (NADPH oxidase 4)
- GSTZ1 (glutathione S-transferase zeta 1)
- BDKRB2 (bradykinin receptor B2)
- SEC61A2 (SEC61 translocon subunit alpha 2)
- SKIC2 (SKI2 subunit of superkiller complex)
- TFDP1 (transcription factor Dp-1)
- DPF2 (double PHD fingers 2)
- RAC2 (Rac family small GTPase 2)
- CLOCK (clock circadian regulator)
- DHX38 (DEAH-box helicase 38)
- CAPN1 (calpain 1)
- SMYD3 (SET and MYND domain containing 3)
- FOXO4 (forkhead box O4)
- TJAP1 (tight junction associated protein 1)
- CRYGC (crystallin gamma C)
- ATP2C1 (ATPase secretory pathway Ca2+ transporting 1)
- OXA1L (OXA1L mitochondrial inner membrane insertase)
- ABCD3 (ATP binding cassette subfamily D member 3)
- CEP72 (centrosomal protein 72)
- ADGRB3 (adhesion G protein-coupled receptor B3)
- CRY2 (cryptochrome circadian regulator 2)
- ATP1A1 (ATPase Na+/K+ transporting subunit alpha 1)
- CTTN (cortactin)
- FDFT1 (farnesyl-diphosphate farnesyltransferase 1)
- DDR1 (discoidin domain receptor tyrosine kinase 1)
- TP53BP1 (tumor protein p53 binding protein 1)
- SPATA6L (spermatogenesis associated 6 like)
- SNTB2 (syntrophin beta 2)
- HFE (homeostatic iron regulator)
- POLD4 (DNA polymerase delta 4, accessory subunit)
- CRYGB (crystallin gamma B)
- CACNA1I (calcium voltage-gated channel subunit alpha1 I)
- ARHGEF6 (Rac/Cdc42 guanine nucleotide exchange factor 6)
- ASIC2 (acid sensing ion channel subunit 2)
- GTF2E2 (general transcription factor IIE subunit 2)
- GPATCH3 (G-patch domain containing 3)
- SNHG20 (small nucleolar RNA host gene 20)
- XBP1 (X-box binding protein 1)
- CASP6 (caspase 6)
- PCM1 (pericentriolar material 1)
- CALU (calumenin)
- PHKG2 (phosphorylase kinase catalytic subunit gamma 2)
- CFLAR (CASP8 and FADD like apoptosis regulator)
- LSR (lipolysis stimulated lipoprotein receptor)
- GZMB (granzyme B)
- ABCC8 (ATP binding cassette subfamily C member 8)
